Organism: Homo sapiens
Source: Harmonizome dataset Carcinogenome Chemical Perturbation Carcinogenicity Signatures
Set type: small molecule perturbation
Association: gene-small molecule perturbation associations by differential expression of gene following small molecule perturbation
Measurement: gene expression by L1000 assay

Increased expression (26):
- MYLK (myosin light chain kinase)
- BACE2 (beta-secretase 2)
- LOC122526780 (uncharacterized LOC122526780)
- P4HTM (prolyl 4-hydroxylase, transmembrane)
- CHN1 (chimerin 1)
- CCL2 (C-C motif chemokine ligand 2)
- E2F2 (E2F transcription factor 2)
- UBQLN2 (ubiquilin 2)
- MAP7 (microtubule associated protein 7)
- SNAP25 (synaptosome associated protein 25)
- HEBP1 (heme binding protein 1)
- NOSIP (nitric oxide synthase interacting protein)
- MCM3 (minichromosome maintenance complex component 3)
- VGLL4 (vestigial like family member 4)
- CXCL2 (C-X-C motif chemokine ligand 2)
- SRC (SRC proto-oncogene, non-receptor tyrosine kinase)
- GPATCH8 (G-patch domain containing 8)
- CSK (C-terminal Src kinase)
- STUB1 (STIP1 homology and U-box containing protein 1)
- KIF20A (kinesin family member 20A)
- SMARCD2 (SWI/SNF related BAF chromatin remodeling complex subunit D2)
- PLPP2 (phospholipid phosphatase 2)
- HLA-DRA (major histocompatibility complex, class II, DR alpha)
- SUMO4 (small ubiquitin like modifier 4)
- PAFAH1B3 (platelet activating factor acetylhydrolase 1b catalytic subunit 3)
- RPA3 (replication protein A3)

Decreased expression (35):
- LDHD (lactate dehydrogenase D)
- NT5DC2 (5'-nucleotidase domain containing 2)
- FBXL12 (F-box and leucine rich repeat protein 12)
- IARS2 (isoleucyl-tRNA synthetase 2, mitochondrial)
- ZMIZ1 (zinc finger MIZ-type containing 1)
- CNDP2 (carnosine dipeptidase 2)
- C2CD5 (C2 calcium dependent domain containing 5)
- RAI14 (retinoic acid induced 14)
- HMGCS1 (3-hydroxy-3-methylglutaryl-CoA synthase 1)
- IDH1 (isocitrate dehydrogenase (NADP(+)) 1)
- CD58 (CD58 molecule)
- CCNB2 (cyclin B2)
- OXA1L (OXA1L mitochondrial inner membrane insertase)
- PKIG (cAMP-dependent protein kinase inhibitor gamma)
- PLEKHJ1 (pleckstrin homology domain containing J1)
- GRB7 (growth factor receptor bound protein 7)
- SUPV3L1 (Suv3 like RNA helicase)
- DUSP11 (dual specificity phosphatase 11)
- CRELD2 (CRELD disulfide isomerase 2)
- COG7 (component of oligomeric golgi complex 7)
- DENND2D (DENN domain containing 2D)
- STARD3 (StAR related lipid transfer domain containing 3)
- ATXN7L1 (ataxin 7 like 1)
- ARNT2 (aryl hydrocarbon receptor nuclear translocator 2)
- TCAP (titin-cap)
- OSTF1 (osteoclast stimulating factor 1)
- ZNF274 (zinc finger protein 274)
- GPR25 (G protein-coupled receptor 25)
- CMAS (cytidine monophosphate N-acetylneuraminic acid synthetase)
- CCNH (cyclin H)
- GPHRA (golgi pH regulator A)
- EDN1 (endothelin 1)
- PGAP3 (post-GPI attachment to proteins phospholipase 3)
- MYH2 (myosin heavy chain 2)
- SLC36A1 (solute carrier family 36 member 1)

Gene set: CRCGN014_HEPG2_24H:P11
erythrosine 40.0 um perturbation at 24 h in HEPG2 (Carcinogenome)
